# CPC008 VCAP 24H-trichostatin a-10.0

Organism: Homo sapiens
Source: Enrichr library LINCS L1000 Chem Pert
Set type: genes differentially expressed after treatment with a drug or compound
Resource: https://clue.io/

Up-regulated or higher (122):
ACAA2, ACAT2, ADAMTS7, ADCYAP1, ADH5, AKR1C2, AKR1C3, ALDOB, ALMS1, ANKRA2, ANO2, APIP, APLNR, APLP1, APMAP, APOE, ARF3, ARHGDIA, ASPH, ATN1, ATP6V0E1, ATRX, B9D2, BAX, BEST2,
BHMT2, BIRC5, BMP15, C11orf71, CA5BP1, CACNA1D, CCDC59, CCKBR, CCNA1, CCNA2, CCT6A, CDC14B, CDC40, CDKN2A, CEP85, CES2, CFH, CHMP6, CLASP2, CNPY2, CORO1A, CTSS, CYP3A43, DAG1, DCUN1D4,
DDX52, DHRS12, DICER1, DNAH6, DNMT3L, DR1, DTL, DTNA, DYNC1LI1, EDDM3B, EDEM3, EI24, ELP4, ENPP1, EPCAM, EPHA3, ESYT1, FAM53C, FAS, FBXO38, FKBP3, FOXC2, FRS2, FUS, GADD45A,
GDF10, GFAP, GHR, GNAI3, GNB1, GNB5, GOLGA1, GRIK5, GTF2E2, HAVCR1, HCG4B, HLA-DRA, HMGXB4, HSPH1, KCNK1, KEAP1, KIAA0753, LAP3, LSM14A, MAP3K4, MELK, NFIB, NOTCH1, NPM1, OSGIN1,
PLPBP, PNKP, PNP, POGLUT2, PRCP, PRKCQ, PSEN2, PTK2B, RAB3GAP2, RHOV, SCP2, SLC2A6, SLCO5A1, SPAG7, SQOR, TIMP2, TMEM230, TMEM97, WASHC3, WWC2, ZNF586, ZNF862

Down-regulated or lower (153):
AASDHPPT, ABI2, ACOT7, ACSL5, ACTB, ACTR5, ACVR1, ADAMTS6, ADD3, ADGRA2, ADGRE3, ADGRE5, AFF1, AGK, AKT1, ALDH3B1, ALMS1, ALPK1, ANKRD12, APAF1, APOBEC3A, ARHGAP25, ASAH1, ASGR1, ASPN,
ATP2C1, ATP4B, ATP5MG, ATP8B2, AURKA, B3GALT1, BAD, BAZ2A, BICD2, BMAL1, BOP1, C2CD2, CACFD1, CAD, CALY, CAMK2G, CAPN1, CASKIN2, CASP6, CCDC85B, CCL17, CCNP, CD81, CDKL5, CDKN2D,
CETN3, CHAC1, CHD7, CHRD, CLCA1, CLINT1, CLN3, CLU, CNOT6, COL5A1, COL6A1, CPSF7, CRIPT, CRISP3, CTRL, CYP1A1, CYP2A7P1, DAXX, DDX47, DHDDS, DNAH17, DOK4, DPH5, DPT, DUSP3,
DUT, EAF2, EFCAB14, EIF3G, EP300, FBLN2, FERMT2, GAPDH, GATA3, GLOD4, GPR161, GTF2A1, HILPDA, HUWE1, IFI44L, IFNA14, IGF2R, IGFALS, IHH, IL17RC, INF2, ING1, IRF5, ITIH4, KARS1,
KCND3, KCNJ13, KCNJ14, KCNK15, LILRB3, LINC01565, LRCH1, LSR, ME2, METRN, METTL4, MFNG, MOG, MYL9, NOC2L, NR2E1, NR2F6, NUP210, NUS1P3, OXA1L, OXCT1, P2RY13, PHC1, PIGK, PKLR,
POU2F1, PRKCI, PRR16, RAB31, RBM48, RECK, RFX5, RPAP1, SGF29, SHB, SLC25A46, SLF2, SMNDC1, SPTAN1, SRC, TATDN2, TG, TIMM17B, TRAPPC6A, TRIM3, TUBB6, UBE3B, ULK2, VPS72, YRDC,
ZC2HC1C, ZNRF4, ZRSR2
